PFKFB1
Homo sapiens, Harmonizome dataset LINCS L1000 CMAP CRISPR Knockout Consensus Signatures

6-phosphofructo-2-kinase/fructose-2,6-biphosphatase 1. This gene encodes a member of the family of bifunctional 6-phosphofructo-2-kinase:fructose-2,6-biphosphatase enzymes. The enzyme forms a homodimer that catalyzes both the synthesis and degradation of fructose-2,6-biphosphate using independent catalytic domains. Fructose-2,6-biphosphate is an activator of the glycolysis pathway and an inhibitor of the gluconeogenesis pathway. Consequently, regulating fructose-2,6-biphosphate levels through the activity of this enzyme is thought to regulate glucose homeostasis. Multiple alternatively spliced transcript variants have been found for this gene. [provided by RefSeq, Nov 2012] (NCBI Entrez Gene Database, 5207)

Link: https://ncbi.nlm.nih.gov/gene/5207
Set type: gene perturbation
Association: gene-gene associations by differential expression of gene A following perturbation of gene B
Measurement: gene expression by L1000 assay

Increased expression (250):
SPON1, COG7, THBS1, RPS4Y1, MUC2, CLCA1, SERPINB6, LEFTY1, AOC1, FCGBP, CCNB1, ACTG2, BPHL, TARBP1, REG3A, SPINK4, EMX2, MAP7, COLEC12, ZFP36L2, REG1A, EPCAM, CAMK2N1, TOX3, GDI2,
GJA1, CDH17, SLC44A4, C1QTNF3, S100A14, EPHB2, REG1B, NPIPB3, RAB25, LGR5, CEACAM5, RARRES1, ESRP1, PIP5K1B, UGT2B17, OXA1L, KRT20, SLC4A4, RBM3, ENC1, CASP1, MAP2K6, INSM1, FZD5, GATA6,
MUC4, NOX1, IFI44L, ERAP2, AGR2, HSPA2, IFIT1, RHOA, ACTA2, MYRF, HTRA1, VIL1, BIRC5, HPRT1, PLA2G2A, KDM5D, PRUNE2, TMC5, GMDS, ZG16, ATP2A2, PTGIS, MEN1, FXYD6, USH1C,
AUTS2, RCAN2, KLF4, ECI2, FHL1, LAPTM5, PDGFRA, TMPRSS4, CRELD2, CCL11, MOXD1, HOXA5, CDC20, BAMBI, DIPK1A, NVL, CEACAM6, EPYC, SRC, CRYL1, ADAM28, CRIP1, TFF1, ATP10B, ADH1B,
CHKB, PIGR, ASRGL1, DPH5, MKNK1, BCL11A, PPP3CA, CREB3L1, GRB7, NEDD9, PLN, ATP5F1C, ANXA6, DCUN1D4, MEIS1, CD34, MISP, SUGCT, FEZ1, CLDN7, PPP3CB, DEFA6, MUC13, RNASE1, TOMM20,
HSD11B2, MUC16, MGST3, FAM171A1, ACKR3, TMEM168, ALDH3A2, CERS6, SPINK2, PLAU, RGS10, TMEM14B, SLC12A2, HOXB13, FOXG1, PER2, MINDY3, SI, AHCY, LGALS9, ST14, IFITM1, TCF21, EFNB2, ALDH1A3,
GUSBP3, APEX1, SNCA, MAPK1IP1L, TMEM47, ADAMDEC1, OAT, MS4A12, TSPAN8, PALLD, H2AC25, GLO1, SUMO3, DEFA5, ACP6, CIT, UQCRC2, CD48, STMN2, NPY, NR1D2, SASH3, FUT3, SST, NME4,
CALD1, CDYL, HMGCR, DES, ERBB4, ECM1, TIMP3, YWHAH, ADSL, ZNF395, OAS2, RPS6KA1, FAM30A, LRRN3, MEP1A, PPP1CB, IFI6, GTF2H3, LCP1, SIGIRR, PCK1, CDC42, TPM2, SNHG14, MIS18A,
GPA33, ADH5, DHRS9, CLDN3, CHEK1, FERMT1, CNTN1, DCAF7, L1TD1, BZW2, PPP2R5C, PYCARD, BTNL8, YWHAZ, CYB561, TUBB2A, AP1S2, TPM4, ACLY, ADH1C, PSMB9, RPL10, DHRS7, SET, SATB2,
PTPRN2, EPS8L3, IL10RB, RPS14P3, ARMCX1, PFKL, FABP1, MPHOSPH8, AURKA, DDX60, ATP2C2, UBE2NL, CD300A, TSEN2, RNF114, GPM6A, LSM2, KCTD12, ITM2C, ANP32A, PLS1, MAL, KIF1B, CLCA4, ENO1

Decreased expression (248):
MAGEA3, CHI3L1, NIBAN1, CYP4B1, KRT14, DHRS2, MAGEA12, AZGP1, KRT15, TM4SF1, SERPINA1, FGG, KRT17, ACSL1, SLPI, TIMP1, MET, ALB, CHI3L2, ORM1, XIC, TBC1D9, HSPA1A, LEF1, G0S2,
GNG11, KRT23, STEAP3, ALOX5, CYP1B1, CFB, S100A2, TP63, SLC25A46, SLC19A2, DHCR24, PDLIM4, CAV2, STC2, DNAJA3, LTF, S100A11, MAGEA1, FZD6, TGFA, FGFR1, HSPB8, SLC38A1, TACSTD2, UCP2,
SERPINE2, AQP3, PLIN2, CLDN1, BGN, MAGEA4, CLU, TSPO, S100A12, CCL20, MAN2A1, CCL19, UGT2B28, DOCK9, TFPI, P2RX5, KRT18, EIF5B, LY96, PERP, MS4A3, CAV1, NIT1, F5, CSTA,
CXCL8, LUM, CCL2, RNF6, CDKN1A, NPL, FZD10, C4BPA, KRT5, ADIRF, ASNS, POU2AF1, TNFAIP6, HMOX1, CFH, FGA, MAFB, IGFBP1, CXCL13, TGM2, NUP58, CTSL, MMP2, BDNF, SGK1,
C1R, GSTA1, FGB, QPCT, NNMT, ARHGAP29, HOXC6, KDM3A, ANKRD11, SLC43A3, BRD4, INHBE, CDH2, GAREM1, KYNU, GOLGA8A, HHEX, ARG2, TRIB3, PSMD2, TSC22D1, GPNMB, ELF1, BCAP31, SPP1,
RABEP2, ABHD3, S100A8, NTRK2, KCNJ16, TMEM45A, LRRFIP1, SLC30A1, PTN, COL14A1, KRT13, ALDH3B2, VWF, ATP6V1C1, HAUS3, IL7R, ZNF281, LRP12, CAMSAP2, ZBTB16, SAA4, IL6, SLC31A2, SULT1C2, EGR1,
UTP14A, ELF5, APOB, ATG2A, INSR, ARG1, SDC4, AIM2, SLCO3A1, AGT, GADD45A, TGOLN2, AKAP12, COL6A2, ANPEP, PLXND1, OSBPL9, NFATC3, PLA1A, GNA11, DUSP2, ELOVL2, FGFR2, GUSB, DEFA4,
RETREG1, CRISPLD2, LEPR, C1S, NUPR1, RXYLT1, ATP6V0B, NELL2, TAX1BP1, PIGG, MMP9, OSMR, ITIH3, SLTM, MB, ALAS1, NPY1R, CD55, MBNL1, SAXO6, SEC62, STIP1, CSPP1, LAMP1, BCL6,
BTG1, HTATIP2, SPRR3, APOH, ZNF45, TPTE, WDR45, GBA1LP, NFIB, SEC14L1, PKP1, OXTR, MT1E, SNAP23, TMEM158, DYNLL1, HOMER1, GRB14, CDK17, TMED5, ROBO1, USP47, MFSD1, INPP4B, CHST2,
PIGB, CTSH, NBPF10, LRPAP1, PMAIP1, YIPF3, HSPA4L, CRP, ELN, KCNJ15, THSD7A, SCPEP1, PSCA, CSGALNACT1, MT1M, CRABP2, PRPF3, CITED2, PLK2, HEATR1, EPS8, RARRES2, GPATCH2
